AA-77-MP68_0.01uM
Homo sapiens, Harmonizome dataset NIBR DRUG-seq U2OS MoA Box Gene Expression Profiles

Dose=0.01uM, 5-{3-[4-(3-Amino-oxetan-3-yl)-phenyl]-[1,2,4]oxadiazol-5-yl}-2-isopropoxy-benzonitrile, Lysophospholipid edg1 (S1P1) Receptor Agonists;Lysophospholipid edg8 (S1P5) Receptor Agonists targeting S1PR1, S1PR5 (Novartis, 59536684)

Link: https://pubchem.ncbi.nlm.nih.gov/compound/59536684
Set type: drug perturbation
Association: gene-drug perturbation associations by differential expression of gene following drug perturbation
Measurement: gene expression by RNA-seq

Increased expression (2):
RPL31 PPDPF

Decreased expression (2):
CCDC6, HMGCR
